Organism: Homo sapiens
Source: Harmonizome dataset LINCS L1000 CMAP Signatures of Differentially Expressed Genes for Small Molecules
Set type: small molecule perturbation
Association: gene-small molecule associations by differential expression of gene following small molecule perturbation
Measurement: gene expression by L1000 assay

Increased expression (32):
- CXCL5 (C-X-C motif chemokine ligand 5)
- HOXC6 (homeobox C6)
- TSC22D3 (TSC22 domain family member 3)
- AKR1C2 (aldo-keto reductase family 1 member C2)
- PDZK1 (PDZ domain containing 1)
- TRIM29 (tripartite motif containing 29)
- 1060P11.3
- CA12 (carbonic anhydrase 12)
- KCNJ16 (potassium inwardly rectifying channel subfamily J member 16)
- AKR1B10 (aldo-keto reductase family 1 member B10)
- AKR1C1 (aldo-keto reductase family 1 member C1)
- CXCL14 (C-X-C motif chemokine ligand 14)
- C1S (complement C1s)
- AKR1C3 (aldo-keto reductase family 1 member C3)
- ASS1 (argininosuccinate synthase 1)
- H1-2 (H1.2 linker histone, cluster member)
- GPNMB (glycoprotein nmb)
- GATA3 (GATA binding protein 3)
- HSPA2 (heat shock protein family A (Hsp70) member 2)
- GLUL (glutamate-ammonia ligase)
- GPM6B (glycoprotein M6B)
- ID2 (inhibitor of DNA binding 2)
- NRCAM (neuronal cell adhesion molecule)
- RGS2 (regulator of G protein signaling 2)
- TYRP1 (tyrosinase related protein 1)
- TMT1A (thiol methyltransferase 1A)
- CDH1 (cadherin 1)
- H2BC12 (H2B clustered histone 12)
- TLE1 (TLE family member 1, transcriptional corepressor)
- VAV3 (vav guanine nucleotide exchange factor 3)
- TMEM100 (transmembrane protein 100)
- PIK3C2B (phosphatidylinositol-4-phosphate 3-kinase catalytic subunit type 2 beta)

Decreased expression (62):
- MAFF (MAF bZIP transcription factor F)
- F3 (coagulation factor III, tissue factor)
- LDLR (low density lipoprotein receptor)
- RPIA (ribose 5-phosphate isomerase A)
- DUSP4 (dual specificity phosphatase 4)
- HOXB2 (homeobox B2)
- CHST15 (carbohydrate sulfotransferase 15)
- CCL20 (C-C motif chemokine ligand 20)
- HMGA2 (high mobility group AT-hook 2)
- DUSP6 (dual specificity phosphatase 6)
- EPHA2 (EPH receptor A2)
- CHI3L1 (chitinase 3 like 1)
- OSMR (oncostatin M receptor)
- VCAN (versican)
- PHLDA1 (pleckstrin homology like domain family A member 1)
- SLC6A14 (solute carrier family 6 member 14)
- PLAT (plasminogen activator, tissue type)
- ANXA3 (annexin A3)
- SLC20A1 (solute carrier family 20 member 1)
- KCNN4 (potassium calcium-activated channel subfamily N member 4)
- HBEGF (heparin binding EGF like growth factor)
- NT5E (5'-nucleotidase ecto)
- DCN (decorin)
- CDC42EP3 (CDC42 effector protein 3)
- MYC (MYC proto-oncogene, bHLH transcription factor)
- AREG (amphiregulin)
- HES1 (hes family bHLH transcription factor 1)
- RPL10 (ribosomal protein L10)
- LGALS2 (galectin 2)
- PHLDA2 (pleckstrin homology like domain family A member 2)
- AMD1 (adenosylmethionine decarboxylase 1)
- STX1A (syntaxin 1A)
- TRIB2 (tribbles pseudokinase 2)
- FOSL1 (FOS like 1, AP-1 transcription factor subunit)
- RGCC (regulator of cell cycle)
- MRPS2 (mitochondrial ribosomal protein S2)
- TM4SF1 (transmembrane 4 L six family member 1)
- JUN (Jun proto-oncogene, AP-1 transcription factor subunit)
- EGR1 (early growth response 1)
- PLAUR (plasminogen activator, urokinase receptor)
- LAMP3 (lysosome associated membrane protein 3)
- ETV5 (ETS variant transcription factor 5)
- SPRY4 (sprouty RTK signaling antagonist 4)
- DCBLD2 (discoidin, CUB and LCCL domain containing 2)
- ALDH1A3 (aldehyde dehydrogenase 1 family member A3)
- SPRED2 (sprouty related EVH1 domain containing 2)
- PEG3 (paternally expressed 3)
- DUSP7 (dual specificity phosphatase 7)
- SOX9 (SRY-box transcription factor 9)
- IER3 (immediate early response 3)
- EREG (epiregulin)
- ZEB1 (zinc finger E-box binding homeobox 1)
- TMC5 (transmembrane channel like 5)
- FOXD1 (forkhead box D1)
- EMP1 (epithelial membrane protein 1)
- ADORA2B (adenosine A2b receptor)
- SCGB2A1 (secretoglobin family 2A member 1)
- ENC1 (ectodermal-neural cortex 1)
- CSNK1E (casein kinase 1 epsilon)
- UAP1 (UDP-N-acetylglucosamine pyrophosphorylase 1)
- PROM1 (prominin 1)
- LIF (LIF interleukin 6 family cytokine)

Set: BRD-K08799216_pelitinib_MCF10A_3_h_0.04_um
